# Increased/decreased resistance to virus in Huh-7.5, Virus: HCoV-OC43 (Human coronavirus OC43) 1.0 MOI

Organism: Homo sapiens
Source: BioGRID ORCS
Library: SARS-CoV-2 interactome targeted library (CRISPRn, knockout, Cas9)
Format: Pool, positive and negative selection
Genes scored: 395
Analysis: MAGeCK-MLE
Study: Hoffmann HH (2020), PMID 33357464

KO of genes with a positive z-score show enriched sgRNA levels in the presence of HCoV-OC43, suggesting loss of the gene confers resistance against viral-induced cell death|KO of genes with a negative z-score show depleted sgRNA levels in the presence of HCoV-OC43, suggesting loss of the gene sensitizes cells to viral-induced cell death

Hits (23):
- RAB7A (RAB7A, member RAS oncogene family): Z-score 11.3
- VPS11 (VPS11 core subunit of CORVET and HOPS complexes): Z-score 11.1
- VPS39 (VPS39 subunit of HOPS complex): Z-score 8.25
- RAB2A (RAB2A, member RAS oncogene family): Z-score 6.26
- ATP6AP1 (ATPase H+ transporting accessory protein 1): Z-score 4.51
- EMC1 (ER membrane protein complex subunit 1): Z-score 4.35
- PIGO (phosphatidylinositol glycan anchor biosynthesis class O): Z-score 3.66
- PIGS (phosphatidylinositol glycan anchor biosynthesis class S): Z-score 3.49
- GPAA1 (glycosylphosphatidylinositol anchor attachment 1): Z-score 3.27
- DDX10 (DEAD-box helicase 10): Z-score 2.95
- BCS1L (BCS1 ubiquinol-cytochrome c reductase complex chaperone): Z-score 2.87
- CSNK2B (casein kinase 2 beta): Z-score 2.23
- ATP6V1A (ATPase H+ transporting V1 subunit A): Z-score 2.12
- NOL10 (nucleolar protein 10): Z-score 1.72
- RPL36 (ribosomal protein L36): Z-score 1.25
- PABPC1 (poly(A) binding protein cytoplasmic 1): Z-score 0.809
- SEPSECS (Sep (O-phosphoserine) tRNA:Sec (selenocysteine) tRNA synthase): Z-score 0.421
- SRP54 (signal recognition particle 54): Z-score -0.832
- AP3B1 (adaptor related protein complex 3 subunit beta 1): Z-score -2.24
- TBK1 (TANK binding kinase 1): Z-score -3.33
- RBX1 (ring-box 1): Z-score -3.56
- MIB1 (MIB E3 ubiquitin protein ligase 1): Z-score -3.7
- GTF2F2 (general transcription factor IIF subunit 2): Z-score -4.18

Cells: Huh-7.5 (Huh-7 Cell)
Setup: Virus Exposure, 14 Days, Virus: HCoV-OC43 (Human coronavirus OC43) 1.0 MOI
Phenotype: response to virus
